Organism: Homo sapiens
Source: Harmonizome dataset PerturbAtlas Signatures of Differentially Expressed Genes for Gene Perturbations
Set type: gene perturbation
Association: gene-gene perturbation associations by differential expression of gene A following perturbation of gene B
Measurement: gene expression by RNA-seq

Increased expression (100):
- MTREX (Mtr4 exosome RNA helicase)
- CCDC170 (coiled-coil domain containing 170)
- BBIP1 (BBSome interacting protein 1)
- SLC25A26 (solute carrier family 25 member 26)
- C8orf88 (chromosome 8 open reading frame 88)
- NUP88 (nucleoporin 88)
- GANC (glucosidase alpha, neutral C)
- ZNF711 (ZFX family zinc finger ZNF711)
- CDH13 (cadherin 13)
- ZC3H14 (zinc finger CCCH-type containing 14)
- KHNYN (KH and NYN domain containing)
- JTB (jumping translocation breakpoint)
- SRPX2 (sushi repeat containing protein X-linked 2)
- LRRC14 (leucine rich repeat containing 14)
- CSNK1D (casein kinase 1 delta)
- ANKRD6 (ankyrin repeat domain 6)
- EIF2AK2 (eukaryotic translation initiation factor 2 alpha kinase 2)
- PTPMT1 (protein tyrosine phosphatase mitochondrial 1)
- WDR6 (WD repeat domain 6)
- GARIN5A (golgi associated RAB2 interactor 5A)
- BBOF1 (basal body orientation factor 1)
- ERBB2 (erb-b2 receptor tyrosine kinase 2)
- ZNF263 (zinc finger protein 263)
- FN1 (fibronectin 1)
- NDUFB9 (NADH:ubiquinone oxidoreductase subunit B9)
- TRIM14 (tripartite motif containing 14)
- RECQL4 (RecQ like helicase 4)
- RNF32 (ring finger protein 32)
- PDCD4 (programmed cell death 4)
- SPATA31H1 (SPATA31 subfamily H member 1)
- ELF3 (E74 like ETS transcription factor 3)
- NKAPD1 (NKAP domain containing 1)
- RNASEH2C (ribonuclease H2 subunit C)
- SOX3 (SRY-box transcription factor 3)
- TSHZ2 (teashirt zinc finger homeobox 2)
- TREH (trehalase)
- PROB1 (proline rich basic protein 1)
- DENND1C (DENN domain containing 1C)
- C1orf56 (chromosome 1 open reading frame 56)
- MNMIP1 (manchette microtubule inner protein 1)
- ABI2 (abl interactor 2)
- SZT2 (SZT2 subunit of KICSTOR complex)
- DNM2 (dynamin 2)
- PAQR3 (progestin and adipoQ receptor family member 3)
- CACNA1D (calcium voltage-gated channel subunit alpha1 D)
- SDR39U1 (short chain dehydrogenase/reductase family 39U member 1)
- CCDC78 (coiled-coil domain containing 78)
- PSD (pleckstrin and Sec7 domain containing)
- TMED8 (transmembrane p24 trafficking protein family member 8)
- RUNX1T1 (RUNX1 partner transcriptional co-repressor 1)
- MED31 (mediator complex subunit 31)
- MARS1 (methionyl-tRNA synthetase 1)
- CACNA2D4 (calcium voltage-gated channel auxiliary subunit alpha2delta 4)
- SYCP3 (synaptonemal complex protein 3)
- GAB2 (GRB2 associated binding protein 2)
- NFATC3 (nuclear factor of activated T cells 3)
- GTPBP1 (GTP binding protein 1)
- TVP23A (trans-golgi network vesicle protein 23 homolog A)
- ARSG (arylsulfatase G)
- SLC46A1 (solute carrier family 46 member 1)
- SRRM2 (serine/arginine repetitive matrix 2)
- NCBP2L (nuclear cap binding protein subunit 2 like)
- ERI2 (ERI1 exoribonuclease family member 2)
- ACBD6 (acyl-CoA binding domain containing 6)
- NOP16 (NOP16 nucleolar protein)
- MAX (MYC associated transcriptional regulator X)
- PIAS3 (protein inhibitor of activated STAT 3)
- INO80E (INO80 complex subunit E)
- NAA20 (N-alpha-acetyltransferase 20, NatB catalytic subunit)
- SERINC4 (serine incorporator 4)
- COG5 (component of oligomeric golgi complex 5)
- FCGR1A (Fc gamma receptor Ia)
- SIAE (sialic acid acetylesterase)
- CERS2 (ceramide synthase 2)
- LTBR (lymphotoxin beta receptor)
- TMEM115 (transmembrane protein 115)
- MGRN1 (mahogunin ring finger 1)
- FAM228B (family with sequence similarity 228 member B)
- LOC101927685
- ZNF337 (zinc finger protein 337)
- YPEL3 (yippee like 3)
- BDNF (brain derived neurotrophic factor)
- PQBP1 (polyglutamine binding protein 1)
- ERVH48-1 (endogenous retrovirus group 48 member 1, envelope)
- USP37 (ubiquitin specific peptidase 37)
- PEX10 (peroxisomal biogenesis factor 10)
- EMC9 (ER membrane protein complex subunit 9)
- CCDC152 (coiled-coil domain containing 152)
- MYH11 (myosin heavy chain 11)
- NR1D1 (nuclear receptor subfamily 1 group D member 1)
- NFE2L3 (NFE2 like bZIP transcription factor 3)
- RMDN1 (regulator of microtubule dynamics 1)
- TOB1 (transducer of ERBB2, 1)
- GPLD1 (glycosylphosphatidylinositol specific phospholipase D1)
- WDR24 (WD repeat domain 24)
- NKAIN4 (sodium/potassium transporting ATPase interacting 4)
- SHARPIN (SHANK associated RH domain interactor)
- GRK6 (G protein-coupled receptor kinase 6)
- PSMG4 (proteasome assembly chaperone 4)
- B3GNT4 (UDP-GlcNAc:betaGal beta-1,3-N-acetylglucosaminyltransferase 4)

Decreased expression (100):
- POLR3H (RNA polymerase III subunit H)
- C12orf60 (chromosome 12 open reading frame 60)
- CACNA1A (calcium voltage-gated channel subunit alpha1 A)
- FSIP1 (fibrous sheath interacting protein 1)
- SNX22 (sorting nexin 22)
- CTNS (cystinosin, lysosomal cystine transporter)
- ATG7 (autophagy related 7)
- MXD3 (MAX dimerization protein 3)
- TMEM186 (transmembrane protein 186)
- IKBKG (inhibitor of nuclear factor kappa B kinase regulatory subunit gamma)
- TMED1 (transmembrane p24 trafficking protein 1)
- DIPK1B (divergent protein kinase domain 1B)
- DNAH11 (dynein axonemal heavy chain 11)
- RELL1 (RELT like 1)
- PCED1B (PC-esterase domain containing 1B)
- KRT17 (keratin 17)
- RHOF (ras homolog family member F, filopodia associated)
- BMP6 (bone morphogenetic protein 6)
- DEK (DEK proto-oncogene)
- DCAF13 (DDB1 and CUL4 associated factor 13)
- TMEM120B (transmembrane protein 120B)
- TP53I13 (tumor protein p53 inducible protein 13)
- PRICKLE2 (prickle planar cell polarity protein 2)
- CIMIP2A (ciliary microtubule inner protein 2A)
- AGAP2 (ArfGAP with GTPase domain, ankyrin repeat and PH domain 2)
- OTUD4 (OTU deubiquitinase 4)
- SRSF9 (serine and arginine rich splicing factor 9)
- SYVN1 (synoviolin 1)
- PMFBP1 (polyamine modulated factor 1 binding protein 1)
- IRS1 (insulin receptor substrate 1)
- TAF9B (TATA-box binding protein associated factor 9b)
- PKN3 (protein kinase N3)
- ADGRF3 (adhesion G protein-coupled receptor F3)
- PFDN6 (prefoldin subunit 6)
- KRT8 (keratin 8)
- STUB1 (STIP1 homology and U-box containing protein 1)
- MAP3K15 (mitogen-activated protein kinase kinase kinase 15)
- TUBA1C (tubulin alpha 1c)
- CFAP73 (cilia and flagella associated protein 73)
- CARM1 (coactivator associated arginine methyltransferase 1)
- B9D1 (B9 domain containing 1)
- LTO1 (LTO1 maturation factor of ABCE1)
- ITGB3BP (integrin subunit beta 3 binding protein)
- SLC25A21 (solute carrier family 25 member 21)
- ENO1 (enolase 1)
- SAMD11 (sterile alpha motif domain containing 11)
- BMP7 (bone morphogenetic protein 7)
- TSPAN31 (tetraspanin 31)
- KRT23 (keratin 23)
- BCCIP (BRCA2 and CDKN1A interacting protein)
- HIF1A (hypoxia inducible factor 1 subunit alpha)
- CFAP410 (cilia and flagella associated protein 410)
- SMARCC2 (SWI/SNF related BAF chromatin remodeling complex subunit C2)
- IGF1R (insulin like growth factor 1 receptor)
- TRABD2A (TraB domain containing 2A)
- PTPRN (protein tyrosine phosphatase receptor type N)
- PLK2 (polo like kinase 2)
- SLC19A1 (solute carrier family 19 member 1)
- PMEL (premelanosome protein)
- GPR39 (G protein-coupled receptor 39)
- KRT40 (keratin 40)
- RBM4B (RNA binding motif protein 4B)
- GLIPR1 (GLI pathogenesis related 1)
- CLBA1 (clathrin binding box of aftiphilin containing 1)
- SYNC (syncoilin, intermediate filament protein)
- PLLP (plasmolipin)
- COL9A3 (collagen type IX alpha 3 chain)
- ANAPC10 (anaphase promoting complex subunit 10)
- KIF5A (kinesin family member 5A)
- DALRD3 (DALR anticodon binding domain containing 3)
- MTRFR (mitochondrial translation release factor in rescue)
- TPM3 (tropomyosin 3)
- KRI1 (KRI1 homolog)
- RPL10A (ribosomal protein L10a)
- RPL14 (ribosomal protein L14)
- SREK1 (splicing regulatory glutamic acid and lysine rich protein 1)
- FBXL3 (F-box and leucine rich repeat protein 3)
- IQGAP1 (IQ motif containing GTPase activating protein 1)
- COX4I1 (cytochrome c oxidase subunit 4I1)
- CLVS1 (clavesin 1)
- IGFBP5 (insulin like growth factor binding protein 5)
- AREG (amphiregulin)
- PSMA4 (proteasome 20S subunit alpha 4)
- SULF2 (sulfatase 2)
- S100A10 (S100 calcium binding protein A10)
- CD74 (CD74 molecule)
- GJD3 (gap junction protein delta 3)
- PKM (pyruvate kinase M1/2)
- ST6GAL1 (ST6 beta-galactoside alpha-2,6-sialyltransferase 1)
- RNF34 (ring finger protein 34)
- POLDIP2 (DNA polymerase delta interacting protein 2)
- NDEL1 (nudE neurodevelopment protein 1 like 1)
- MED12L (mediator complex subunit 12L)
- EEF1A1 (eukaryotic translation elongation factor 1 alpha 1)
- ABCF1 (ATP binding cassette subfamily F member 1)
- BRI3 (brain protein I3)
- ST3GAL6 (ST3 beta-galactoside alpha-2,3-sialyltransferase 6)
- STAB1 (stabilin 1)
- RPL30 (ribosomal protein L30)
- ACIN1 (apoptotic chromatin condensation inducer 1)

Gene set: Perturb_2543_KD_SNHG7_SRP179498
KD perturbation targeting SNHG7 in breast cancer cell MCF7 cell line (Study accession: SRP179498) (PerturbAtlas)
